CB-99-OG76_1uM
Homo sapiens, Harmonizome dataset NIBR DRUG-seq U2OS MoA Box Gene Expression Profiles

Dose=1uM (Novartis)

Set type: drug perturbation
Association: gene-drug perturbation associations by differential expression of gene following drug perturbation
Measurement: gene expression by RNA-seq

Increased expression (151):
RPS15, MZT2B, RPL37A, RPL18A, RPS29, RPS27, FAU, RPL28, RPL8, C19orf33, S100A6, TNNI3, UQCR10, COX6B1, RPL38, TMEM109, RPL37, RPLP2, TIMP1, MZT2A, RPS19, BLVRB, C12orf57, UBA52, FTL,
RPLP1, RPL41, TSTD1, RPS21, RPS3, POP7, MRPL13, C5orf46, CCDC85B, RPL18, CISD3, POLR2L, NDUFB10, GSTP1, UBC, LAGE3, SCAND1, CST3, COMMD4, FES, CCNI, RPL35A, LAMTOR1, COX6A1, RPS2,
ATOX1, RPS9, COX8A, RBP1, NDUFB7, VPS28, RPL32, COX5B, NDUFC2, OST4, LAMTOR4, GUK1, SNRPB, GPC1, RPL13A, CENPX, NSUN5, HSD17B10, HDGF, MLF2, ANAPC11, GPX4, ERGIC3, ROMO1, POLR2E,
PTOV1, GAPDH, GPX1, SELENOW, ASAH1, TBCB, NHP2, MAP7D1, SNX8, HCFC1R1, AURKAIP1, RPL39, ECI1, IFI27L2, MRPL14, PTGES2, BLOC1S1, PSMC3, RPL15, PIGT, MT1E, RPS19BP1, KRT18, C11orf24, OAZ1,
PRDX5, ARL2, MICOS13, RPS10, APRT, SNRPD2, SSR4, UQCC3, PHPT1, PSMB6, HIGD2A, RPS14, UQCR11, DTYMK, NDUFS8, RPL35, NDUFA9, MPG, HLA-A, NDUFA11, SSNA1, UBB, TMBIM6, NDUFA2, NDUFB9,
HMGA1, HSPA8, TMEM205, NENF, S100A2, MRPL11, SNU13, LINC02762, NDUFA3, PHB2, RPL36, RABAC1, RPL19, RAB15, MSRB1, C6orf15, PHGDH, MICALL1, MYL12B, VTA1, METRNL, FAAP20, TSPO, DGCR6L, TOMM40,
CENPM

Decreased expression (28):
ID1, ID3, TPM1, KTN1, FSTL1, SF3B6, MYL6, PTMA, AMIGO2, MAGED1, PMEPA1, KPNB1, SCD, SERPINE1, CLPTM1L, GNAS, TPT1, WAC, SLC9D1, TARDBP, CIAO2A, LRRC37B, EEF1A1, MTHFD2, CCN2,
HNRNPA2B1, HNRNPK, HNRNPA1
